# thiostrepton-2823

Organism: Homo sapiens
Source: Harmonizome dataset CMAP Signatures of Differentially Expressed Genes for Small Molecules
Set type: small molecule perturbation
Association: gene-small molecule associations by differential expression of gene following small molecule perturbation
Measurement: gene expression by microarray

Increased expression (100):
ABHD4, ADAP2, AKR1C1, ATF3, BAIAP2, BHLHE40, BIN1, BRF2, C1orf54, CDKN1A, CHAC1, COL11A2, CPEB1, CREM, CRHR2, CRIP1, CYP4B1, DDIT3, DDIT4, DENND6B, DNAJB1, DNAJB4, DNAJB9, DNAJC3, EAF2,
ECPAS, FAS, FOSL1, FOSL2, FYN, GAD2, GADD45A, GLIPR1, GLRX, GPR107, HERPUD1, HMGCS1, HMOX1, HSD17B7, HSPA13, HSPA1A, HSPA1L, HSPA6, INHBE, INSIG1, KANK1, KCTD17, KCTD7, KLF2, KLHL25,
LGALS4, LMAN1, LOC729164, LPIN1, MAFF, MDM2, MIR22HG, MITF, MLLT11, N4BP1, NAP1L2, NDRG1, NUPR1, OSGIN1, P2RY1, PAPOLG, PBX2, PDE12, PI4K2A, PLK3, PMAIP1, PPP1R15A, PRSS16, PSMD11, RBM5,
RETN, RHOBTB3, RMND5A, RND1, SCD, SGCB, SH3BP2, SLC1A4, SLC6A6, SLC7A11, STYK1, SUPT6H, TAF1, TES, TLR2, TNFSF9, TRAK1, TSC22D3, ULBP1, VEGFA, ZC3HAV1, ZNF350, ZNF460, ZNF750, ZNF862

Decreased expression (97):
STK25, ZDHHC14, NPY1R, FPGS, ADCY6, WRN, PHEX, BCORL1, FBXW12, TTI1, HTR1E, GTF3C5, RHBDF2, SNHG3, TRAF2, GRB14, NIPAL2, MAVS, ZNF34, VWA1, PPIP5K2, SLC6A14, RASGRP1, SLC26A2, MCM9,
SETD6, XYLT2, NDE1, VEGFC, FGGY, PC, ARMC6, EPHA4, F2R, FLRT3, TCTA, UNC119, TARP, NDST2, FYCO1, USB1, SLC2A10, FBXO31, ALDH1A3, MYL5, ARL4A, DKK1, FBXL2, SLC35H1, MYO1E,
DET1, MUS81, PGP, TRMT1L, ZNF268, BAMBI, SPATA2L, WDR13, DVL1, PLK2, RBL1, TRPM4, CILK1, ZNF276, LOC100287590, LZTS3, DRC9, SIDT1, BRINP3, WLS, DOLK, FZD3, ALKBH4, PLD3, TAP1,
CEMIP, SLC25A21, IRS1, SH2D4A, DSCAM, E2F8, SYTL2, TOE1, GRAMD4, FBXO5, IRX5, GK3, PTK6, PLEKHM2, PSRC1, LRRC37A2, ACADSB, KCNN4, CYP26A1, FBXL15, TRAPPC14, IQCE
